Organism: Homo sapiens
Source: Harmonizome dataset LINCS L1000 CMAP CRISPR Knockout Consensus Signatures
Set type: gene perturbation
Association: gene-gene associations by differential expression of gene A following perturbation of gene B
Measurement: gene expression by L1000 assay

Increased expression (250):
SYNGR3, DNAJA3, RHOBTB3, MMP11, CHKB, TFF3, MLPH, GAPDH, FXYD3, RPS4Y1, CASP2, FBLN1, HSPB8, HPGD, PPL, ALDH3A2, PCP4, NXN, PCLAF, CHP1, GJA1, ID1, RAB25, SLC26A2, BASP1,
COL5A2, FZD5, PHACTR2, TIMP3, RPS6KA5, HOPX, PGD, ADAM9, ASPN, MAOA, FASN, FOXF2, MEIS1, MITF, PTK2, CBX1, OPN3, MECOM, CLDN4, KDM5D, COLEC12, PRKCZ, TCF4, LEF1, LUM,
HMGB3, CDK2AP1, DYNLL1, PRKAR2B, RTN2, CD55, MTCL1, GSTA4, COL5A1, S100A2, SFTPC, PFKL, USP32P2, SFTPD, RTL8C, CLIC3, PRAME, AGR2, NEAT1, SFTPA2, TATDN2, TSPAN13, SPRY1, RAB1A, STAP2,
IGSF3, TNNT1, SLC25A1, PTCH1, GUSBP3, SCD, HIC2, EXPH5, CEACAM5, KLK11, HDHD5, AKR1C2, FOXF1, TENM3, ACOT13, ADCY1, MTA1, DICER1, KRT18, ATP2A2, SIDT2, CTSH, CCNG2, GDE1, TMEM158,
MYOF, PMM1, TBX3, P3H2, PNISR, NPEPL1, SLURP1, CD46, SFN, AKT1, SLC16A6, TLE2, S100A14, PCGF3, EPHX1, BTBD3, SCD5, ELOB, CCL19, SERPINB2, JAG2, PLD3, GULP1, ATP8A1, LDOC1,
RALB, DAAM2, CDC42BPB, ACADVL, ANKS1A, DESI1, COL15A1, FUCA1, PNN, TJP2, MYH10, SPTSSA, HOOK2, IGF2BP3, SLC39A6, NUPR1, COL4A2, CDKN2A, CD99, ZNF692, EPHB6, SH3GLB2, KIF5B, MAGEA3, PLPP2,
PLPP1, MAN2A1, PANK3, CEACAM6, NDUFA6, COCH, REV3L, WFDC1, APOBEC3B, AHCYL1, JCHAIN, PDE9A, ATP2B4, GATA2, ABCC10, ACSL1, EGFL6, CEACAM1, IMPA2, GNG10, CDK19, MTMR1, PMEL, CCNL2, SMYD3,
POLG2, PPARG, GNAS, PPP6R2, EPHX3, RANBP2, CYB5A, CLCA4, ACTG2, NUP210, BLTP1, IDO1, CIT, BEX1, EOLA1, CLCN3, RPL10, SPINK5, GNB2, KCNS3, RXRA, GRHL2, SEC14L1, ABCC1, AUH,
CPM, EOLA2, GSE1, AGPAT2, TMEM259, PFN2, DUSP5, ABHD17A, NETO2, LRBA, ABCG1, DHRS1, PIR, FCER2, CTSV, GSTT2, SETD5, TYR, AKR7A2, TMPRSS2, MEST, LAMC1, PLCB4, ENPP2, NCKAP1,
ITGA7, PERP, MPZL2, GLA, HSD17B4, GSN, TTC3, SERPINF1, TBL1X, H2AC25, GABBR1, RBPMS, CRNN, PFKM, PI4KA, STXBP6, TUT4, MRPS30, HEBP2, CCL2, SIK1, SCGB2A1, EZH2, CELSR1, CENPU

Decreased expression (250):
CXCL12, PITX3, CXCL5, CXCL8, BHLHE41, KCTD12, G0S2, LCN2, RNF167, PUF60, SCG5, LTF, MT1X, GATM, CPVL, CXCL6, ANPEP, IFRD2, ALCAM, CCL20, GLIPR1, WT1, DOK5, NELL2, SLC38A1,
NPTX2, FAR2, MT1F, RARRES1, CNOT4, MAMLD1, IL15, VNN1, CFI, FABP7, NTRK2, ARID4A, GAP43, MAFB, TNFAIP3, NIBAN1, MT1H, ZDHHC6, MT1HL1, CLDN10, SCRG1, ACAT2, DIRAS3, NAT1, CXCL1,
STAT4, HOXC6, PPBP, AKAP12, ADD3, LYZ, CSTA, CHI3L1, IL1B, KRT81, PDZK1IP1, TCN1, CHEK2, PRKCA, XIC, PTHLH, GLOD4, DHRS3, LACTB2, CEMIP, GPX7, CRYAB, PRKACB, PSMB8, ZNF586,
ANXA1, S100P, TNFSF13, MT1E, FAM171A1, DEPTOR, IQGAP2, PLAAT4, ADAT1, MDK, SRGN, CTSC, CTSS, PPIF, IL1R1, PLAUR, LYPD1, UGT2B28, TCEAL2, BBOX1, CHPT1, CDH2, SLC1A1, SLC12A1, C1orf54,
FXYD5, CASP10, POLR2D, KCNJ16, CYBA, GPRC5B, CSGALNACT1, ALDH3B2, SYNM, AIF1, CSRP2, STX1A, CDC42, DDX11, IRX5, SLC2A5, SELPLG, MT1G, SLPI, GATA6, PAK1, DEFA4, KLF2, CYP4F3, ALDOB,
TARP, FSCN1, GPM6A, EVI2A, EEF1D, ZHX2, CCN2, MUC5AC, CA2, ARHGDIB, GFUS, SERPINA5, MGAM, COX7A1, LST1, FOXC1, PECR, ICAM2, CTSW, ADO, SNCA, PIPOX, AQP1, DERL2, BRINP3,
PADI2, PLBD1, ILKAP, EFHD2, SORL1, GPM6B, TM4SF4, GALNT6, PLP1, CTSK, CPQ, CLC, PLLP, HBD, GOLT1B, SLC43A3, HLA-DQA1, RFC5, MAP4K4, CTNND1, RNASE2, CX3CR1, FRZB, DSE, LZTFL1,
UCP2, FAM107A, SLC7A7, C8orf33, MFAP3L, CCL4, HOMER1, VCAM1, BCAT1, HCLS1, NFIB, AZIN1, SLCO4C1, PMP2, TNFAIP8, NCAM1, CALB1, INAVA, TSPYL5, C3, TEX10, PHLDA1, HSPH1, CBFB, DHRS2,
IRAK3, IL1A, DZIP1, EHD1, FBLN5, JMJD6, PLIN2, SMAD2, GTPBP8, PRKCQ, ZNF423, GRWD1, PLGRKT, MICB, HBB, CD59, AZGP1, SLC4A1, SLC39A8, PRSS8, DOCK4, IFIT5, BID, OPTN, PAPPA,
EGR2, TFPT, ZNF268, RRAGD, RGS4, MAP1LC3B, CD1E, FGF2, BST1, MKKS, FOXG1, UAP1, DIO1, SELENOP, XPNPEP1, GLYAT, LAMC2, SLC13A1, TM6SF1, ALDH2, ZFAND1, IL33, SFPQ, CAMP, IFI27

Gene set: ELOVL4
ELOVL fatty acid elongase 4. This gene encodes a membrane-bound protein which is a member of the ELO family, proteins which participate in the biosynthesis of fatty acids. Consistent with the expression of the encoded protein in photoreceptor cells of the retina, mutations and small deletions in this gene are associated with Stargardt-like macular dystrophy (STGD3) and autosomal dominant Stargardt-like macular dystrophy (ADMD), also referred to as autosomal dominant atrophic macular degeneration. [provided by RefSeq, Jul 2008] (NCBI Entrez Gene Database, 6785)
Link: https://ncbi.nlm.nih.gov/gene/6785
